# CPC020 HA1E 6H-podofilox-10.0

Organism: Homo sapiens
Source: Enrichr library LINCS L1000 Chem Pert
Set type: genes differentially expressed after treatment with a drug or compound
Resource: https://clue.io/

Up-regulated or higher (60):
ABCA5, ABCA6, ACAA2, ALG12, ALOX5AP, ANK2, AOX1, ARHGAP11A, ARHGAP25, ASIC2, ASMTL, ATP2B4, ATXN10, ATXN2L, BCL6, C5, CA6, CD58, CDK13, CDK5RAP3, CENPS, CERS4, CHRNA3, CLN8, CTSE,
DHRS7, DLEC1, DSC3, EIF6, ELAVL1, EZH2, FAM153A, FTSJ1, H2BC8, HDGFL3, HSPA13, IPO5, ITPR1, KBTBD11, KCNK7, KIF5C, LGALS8, MLN, MTCL1, NOSIP, NPDC1, PLXNB2, PPP1R7, PTMA, PTPN21,
RAB3GAP2, RNH1, SLC5A6, SYK, TFDP1, TSKU, WASHC3, ZNF768, ZNF813, ZNF814

Down-regulated or lower (53):
- AAK1 (AP2 associated kinase 1)
- ABCC3 (ATP binding cassette subfamily C member 3)
- ABCE1 (ATP binding cassette subfamily E member 1)
- ADRA1A (adrenoceptor alpha 1A)
- AGRN (agrin)
- AHNAK (AHNAK nucleoprotein)
- AKAP13 (A-kinase anchoring protein 13)
- ALMS1 (ALMS1 centrosome and basal body associated protein)
- AMZ2 (archaelysin family metallopeptidase 2)
- ANAPC5 (anaphase promoting complex subunit 5)
- APRT (adenine phosphoribosyltransferase)
- ARHGAP33 (Rho GTPase activating protein 33)
- ARHGAP35 (Rho GTPase activating protein 35)
- BAHD1 (bromo adjacent homology domain containing 1)
- BMP2K (BMP2 inducible kinase)
- C6orf62 (chromosome 6 open reading frame 62)
- CCNC (cyclin C)
- CD86 (CD86 molecule)
- CD8A (CD8 subunit alpha)
- CDC45 (cell division cycle 45)
- CENPN (centromere protein N)
- CHD5 (chromodomain helicase DNA binding protein 5)
- CHML (CHM like Rab escort protein)
- CHMP1B (charged multivesicular body protein 1B)
- CNPPD1 (cyclin Pas1/PHO80 domain containing 1)
- CYP2A7P1 (cytochrome P450 family 2 subfamily A member 7 pseudogene 1)
- CYP3A43 (cytochrome P450 family 3 subfamily A member 43)
- DMPK (DM1 protein kinase)
- DNASE1L1 (deoxyribonuclease 1 like 1)
- DNTTIP2 (deoxynucleotidyltransferase terminal interacting protein 2)
- DPM3 (dolichyl-phosphate mannosyltransferase subunit 3, regulatory)
- EIF4B (eukaryotic translation initiation factor 4B)
- EN1 (engrailed homeobox 1)
- FAM120A (family with sequence similarity 120 member A)
- GAS2 (growth arrest specific 2)
- GTF2E2 (general transcription factor IIE subunit 2)
- HADHB (hydroxyacyl-CoA dehydrogenase trifunctional multienzyme complex subunit beta)
- HUNK (hormonally up-regulated Neu-associated kinase)
- IFNAR1 (interferon alpha and beta receptor subunit 1)
- IL16 (interleukin 16)
- ITSN2 (intersectin 2)
- KNG1 (kininogen 1)
- KRT31 (keratin 31)
- L1CAM (L1 cell adhesion molecule)
- MAPKAPK2 (MAPK activated protein kinase 2)
- NUS1P3 (NUS1 pseudogene 3)
- OXA1L (OXA1L mitochondrial inner membrane insertase)
- PAPPA2 (pappalysin 2)
- PPID (peptidylprolyl isomerase D)
- PTK2B (protein tyrosine kinase 2 beta)
- RECK (reversion inducing cysteine rich protein with kazal motifs)
- SZRD1 (SUZ RNA binding domain containing 1)
- TP53BP1 (tumor protein p53 binding protein 1)
